olaparib_SW 900
Homo sapiens, Harmonizome dataset Tahoe Therapeutics Tahoe 100M Perturbation Atlas

olaparib perturbation in SW 900 cell line (Tahoe Therapeutics)

Set type: drug perturbation
Association: gene-drug perturbation associations by differential expression of gene following drug perturbation
Measurement: gene expression by RNA-seq

Increased expression (100):
CYP1B1 NAMPT PTGS2 PTMA HIF1A IFI27 B2M GAPDH RPS6 CENPF FTL SMOX OSMR ITGA1 HLA-B AHR RBM39 TMSB10 TPR PRRC2C P4HA1 MKI67 RNF145 RUNX2 TXNIP
SFTPA2 TPT1 SOD2 TMEM156 CALM2 GPCPD1 RPL35A ITGA2 MT2A BNIP3 VEGFA GLIS3 OGA GOLGA4 TMSB4X STAT1 CD44 ASPH NPM1 ETV1 DST PLIN2 RICTOR PRELID2 B4GALT5
S100A6 SEC23A TXNRD1 RPL37A WAC BZW1 ETV6 HNRNPU SOS1 TPI1 MIS18BP1 GCC2 FN1 SPATS2L NUCKS1 NRP1 ACBD3 YWHAE PPP2R2A PLEKHA5 FNBP1 AKAP9 TOP2A YWHAZ RTN4
UGCG BASP1 CD109 SQSTM1 RB1CC1 IFI16 UBE2K KIF5B PTBP3 AOPEP PNISR HMGB3 ZFR NPEPPS HLA-A CLTC ADD3 CAB39 ZNF292 PAFAH1B1 RPL37 SCAF11 IRAK3 PELO TMEM165

Decreased expression (100):
- ZSWIM6 (zinc finger SWIM-type containing 6)
- PHLDA1 (pleckstrin homology like domain family A member 1)
- INTS6 (integrator complex subunit 6)
- HMGA2 (high mobility group AT-hook 2)
- KCNMA1 (potassium calcium-activated channel subfamily M alpha 1)
- FLNA (filamin A)
- UBC (ubiquitin C)
- HSPA5 (heat shock protein family A (Hsp70) member 5)
- LIMCH1 (LIM and calponin homology domains 1)
- GRB10 (growth factor receptor bound protein 10)
- ABL2 (ABL proto-oncogene 2, non-receptor tyrosine kinase)
- SMAD3 (SMAD family member 3)
- NRG1 (neuregulin 1)
- AEBP2 (AE binding protein 2)
- EGFR (epidermal growth factor receptor)
- LOXL2 (lysyl oxidase like 2)
- TUFT1 (tuftelin 1)
- SLC5A3 (solute carrier family 5 member 3)
- PALLD (palladin, cytoskeletal associated protein)
- ZMIZ1 (zinc finger MIZ-type containing 1)
- ERRFI1 (ERBB receptor feedback inhibitor 1)
- PDLIM5 (PDZ and LIM domain 5)
- TRIO (trio Rho guanine nucleotide exchange factor)
- SEMA4A (semaphorin 4A)
- APBB2 (amyloid beta precursor protein binding family B member 2)
- NPAS2 (neuronal PAS domain protein 2)
- RASAL2 (RAS protein activator like 2)
- CRIM1 (cysteine rich transmembrane BMP regulator 1)
- CTBP2 (C-terminal binding protein 2)
- MRPS6 (mitochondrial ribosomal protein S6)
- AGAP1 (ArfGAP with GTPase domain, ankyrin repeat and PH domain 1)
- HIVEP2 (HIVEP zinc finger 2)
- POTEF (POTE ankyrin domain family member F)
- APLP2 (amyloid beta precursor like protein 2)
- LRRC23 (leucine rich repeat containing 23)
- TBC1D8 (TBC1 domain family member 8)
- RPS27A (ribosomal protein S27a)
- AHNAK (AHNAK nucleoprotein)
- RABGEF1 (RAB guanine nucleotide exchange factor 1)
- FLNB (filamin B)
- FOSB (FosB proto-oncogene, AP-1 transcription factor subunit)
- ABR (ABR activator of RhoGEF and GTPase)
- SHC3 (SHC adaptor protein 3)
- PLEC (plectin)
- CNIH3 (cornichon family AMPA receptor auxiliary protein 3)
- AGO2 (argonaute RISC catalytic component 2)
- POU2F2 (POU class 2 homeobox 2)
- RUNX1 (RUNX family transcription factor 1)
- FGF18 (fibroblast growth factor 18)
- STC2 (stanniocalcin 2)
- ARHGAP35 (Rho GTPase activating protein 35)
- MYOF (myoferlin)
- NABP1 (nucleic acid binding protein 1)
- SAMD4A (sterile alpha motif domain containing 4A)
- ITGA3 (integrin subunit alpha 3)
- SHB (SH2 domain containing adaptor protein B)
- GALNT2 (polypeptide N-acetylgalactosaminyltransferase 2)
- AKAP12 (A-kinase anchoring protein 12)
- ATP2A2 (ATPase sarcoplasmic/endoplasmic reticulum Ca2+ transporting 2)
- SLC38A2 (solute carrier family 38 member 2)
- BICD1 (BICD cargo adaptor 1)
- ERO1B (endoplasmic reticulum oxidoreductase 1 beta)
- EPAS1 (endothelial PAS domain protein 1)
- IVNS1ABP (influenza virus NS1A binding protein)
- LOC112694756 (uncharaterized LOC112694756)
- NDRG1 (N-myc downstream regulated 1)
- LOX (lysyl oxidase)
- PDIA4 (protein disulfide isomerase family A member 4)
- KDM4B (lysine demethylase 4B)
- SVIL (supervillin)
- UAP1 (UDP-N-acetylglucosamine pyrophosphorylase 1)
- NEBL (nebulette)
- EEF2 (eukaryotic translation elongation factor 2)
- HSPH1 (heat shock protein family H (Hsp110) member 1)
- SPDYA (speedy/RINGO cell cycle regulator family member A)
- BAIAP2 (BAR/IMD domain containing adaptor protein 2)
- MKNK2 (MAPK interacting serine/threonine kinase 2)
- GFPT2 (glutamine--fructose-6-phosphate transaminase 2)
- UBAP2 (ubiquitin associated protein 2)
- MEF2D (myocyte enhancer factor 2D)
- SOX9 (SRY-box transcription factor 9)
- ATF6 (activating transcription factor 6)
- SLC9A1 (solute carrier family 9 member A1)
- TGFB1 (transforming growth factor beta 1)
- SLC2A3 (solute carrier family 2 member 3)
- CEMIP2 (cell migration inducing hyaluronidase 2)
- SLC35F3 (solute carrier family 35 member F3)
- AGPAT4 (1-acylglycerol-3-phosphate O-acyltransferase 4)
- SEPTIN9 (septin 9)
- GNB1 (G protein subunit beta 1)
- VCL (vinculin)
- SPTAN1 (spectrin alpha, non-erythrocytic 1)
- ATN1 (atrophin 1)
- CCDC138 (coiled-coil domain containing 138)
- ACTN1 (actinin alpha 1)
- PLCB1 (phospholipase C beta 1)
- PER1 (period circadian regulator 1)
- FOSL1 (FOS like 1, AP-1 transcription factor subunit)
- NAV1 (neuron navigator 1)
- PRKCA (protein kinase C alpha)
